# CPC005 HA1E 24H-mk 212-10.0

Organism: Homo sapiens
Source: Enrichr library LINCS L1000 Chem Pert
Set type: genes differentially expressed after treatment with a drug or compound
Resource: https://clue.io/

Up-regulated or higher (74):
PRPF4 TBC1D1 PRPF18 ADRA1A ITSN1 CCNB2 MAPRE3 IGFBP6 MVB12B PMP22 ULK2 ECPAS ITGB1BP1 AKAP9 NPBWR2 IL16 ETF1 VARS1 NRXN2 NCKAP1 IL17RC RBMX CRELD2 ABAT IFT122
DCAF8 FKBP1A ABCC3 SNHG20 HSP90B1 HS3ST3A1 TP53BP2 FRMPD4 PIN4 ARID4B LHX1 MEAK7 IDUA ACO2 ARHGAP28 NFATC3 ALDOA CLINT1 EPS8 PPP1CA AURKA OGT CLEC1B OR2W1 FOXM1
ABCA1 IL6ST KIAA0319L TADA3 RAP1GDS1 ECHDC1 BAZ2A SYNRG GPATCH8 CACNA1G LRTM1 MPP3 ITCH KPNB1 ZNF365 ADM KCND3 ASF1A ATP8B2 GMFB CAPZA2 IFT81 DUSP7 KCNJ5

Down-regulated or lower (71):
- ADAMTS8 (ADAM metallopeptidase with thrombospondin type 1 motif 8)
- AGPAT2 (1-acylglycerol-3-phosphate O-acyltransferase 2)
- AGXT (alanine--glyoxylate aminotransferase)
- AKR1C1 (aldo-keto reductase family 1 member C1)
- AP3S2 (adaptor related protein complex 3 subunit sigma 2)
- APIP (APAF1 interacting protein)
- ARFIP1 (ARF interacting protein 1)
- ARHGAP11A (Rho GTPase activating protein 11A)
- ARHGEF18 (Rho/Rac guanine nucleotide exchange factor 18)
- ATP5MJ (ATP synthase membrane subunit j)
- ATP8A1 (ATPase phospholipid transporting 8A1)
- B4GALT1 (beta-1,4-galactosyltransferase 1)
- B9D2 (B9 domain containing 2)
- BABAM2 (BRISC and BRCA1 A complex member 2)
- BBIP1 (BBSome interacting protein 1)
- BEX4 (brain expressed X-linked 4)
- BMP15 (bone morphogenetic protein 15)
- BZW1 (basic leucine zipper and W2 domains 1)
- C10orf95 (chromosome 10 open reading frame 95)
- C1orf21 (chromosome 1 open reading frame 21)
- C6 (complement C6)
- CASK (calcium/calmodulin dependent serine protein kinase)
- CATSPERZ (catsper channel auxiliary subunit zeta)
- CD7 (CD7 molecule)
- CDK5RAP3 (CDK5 regulatory subunit associated protein 3)
- CEP72 (centrosomal protein 72)
- CFLAR (CASP8 and FADD like apoptosis regulator)
- CLDN14 (claudin 14)
- CNPY2 (canopy FGF signaling regulator 2)
- CREBL2 (cAMP responsive element binding protein like 2)
- CREBZF (CREB/ATF bZIP transcription factor)
- CYSLTR2 (cysteinyl leukotriene receptor 2)
- DICER1 (dicer 1, ribonuclease III)
- DOC2A (double C2 domain alpha)
- DR1 (down-regulator of transcription 1)
- EIF3H (eukaryotic translation initiation factor 3 subunit H)
- FBXW4P1 (F-box and WD repeat domain containing 4 pseudogene 1)
- GGA2 (golgi associated, gamma adaptin ear containing, ARF binding protein 2)
- GH1 (growth hormone 1)
- GJA4 (gap junction protein alpha 4)
- GRK6 (G protein-coupled receptor kinase 6)
- GULP1 (GULP PTB domain containing engulfment adaptor 1)
- HPCAL4 (hippocalcin like 4)
- ICAM1 (intercellular adhesion molecule 1)
- IER3IP1 (immediate early response 3 interacting protein 1)
- IL22RA1 (interleukin 22 receptor subunit alpha 1)
- ITIH4 (inter-alpha-trypsin inhibitor heavy chain 4)
- LDAH (lipid droplet associated hydrolase)
- MAIP1 (matrix AAA peptidase interacting protein 1)
- MAP2K2 (mitogen-activated protein kinase kinase 2)
- MEIS3P1 (Meis homeobox 3 pseudogene 1)
- MTMR7 (myotubularin related protein 7)
- NBR1 (NBR1 autophagy cargo receptor)
- NCR3 (natural cytotoxicity triggering receptor 3)
- NFE2L2 (NFE2 like bZIP transcription factor 2)
- NTRK2 (neurotrophic receptor tyrosine kinase 2)
- PPP1R17 (protein phosphatase 1 regulatory subunit 17)
- PRB1 (proline rich protein BstNI subfamily 1)
- RPP38 (ribonuclease P/MRP subunit p38)
- SBSPON (somatomedin B and thrombospondin type 1 domain containing)
- SINHCAF (SIN3-HDAC complex associated factor)
- SLC1A1 (solute carrier family 1 member 1)
- TALDO1 (transaldolase 1)
- TANC2 (tetratricopeptide repeat, ankyrin repeat and coiled-coil containing 2)
- TDRD3 (tudor domain containing 3)
- TFDP1 (transcription factor Dp-1)
- URI1 (URI1 prefoldin like chaperone)
- XK (X-linked Kx blood group antigen, Kell and VPS13A binding protein)
- ZNF821 (zinc finger protein 821)
- ZNF83 (zinc finger protein 83)
- ZNF862 (zinc finger protein 862)
